Organism: Homo sapiens
Source: CM4AI KOLF21J CRISPRi Gene Perturbation Atlas, Harmonizome

Up-regulated genes (242):
ACAD8, CFAP97D2, TSPAN32, FKBP15, CHRDL2, NHLRC4, DRD2, TRPV1, GMCL2, H3C14, CCNC, VTCN1, MAEL, SLC6A20, TRADD, OR2B6, GNAT3, MIA, ELAVL4, NDUFV2, GPR35, ADGRG3, CPA2, TEX29, SLC35G5,
FLT4, CIMIP7, KDM5C, MAMDC2, RAD21L1, MC4R, LIPH, TNPO3, SUPT3H, FGF5, KLB, ARAF, CLEC18C, SLC26A1, UNC13C, GCH1, SLC5A1, NIT1, C4BPA, TMEM121, LRRC63, GNB3, CFP, PEX13, INPP5K,
CSHL1, CRX, PTGDR, TEX46, DUOXA1, LTB, NUTM2B, TMPRSS4, TRUB2, SLC28A3, PCDHA6, CALR3, LY6K, CCDC78, CACNG3, RPH3A, C9orf50, INTS8, CARD9, STAP1, BTBD18, GPR20, MAMLD1, COL20A1, VSX2,
PADI6, PI4K2B, RIMBP3C, CNTFR, ZNF484, AVPR1A, SGIP1, SPMIP1, FAM9B, GBP4, POPDC2, CCDC9B, PLCD4, MNX1, SLC51B, SSH2, CXXC1, LVRN, SRD5A2, GBX2, RHEX, TBX5, GLT1D1, AMH, PTGS1,
GABRA1, GK3, CLDN16, CGB2, CAMK2B, LOC124904542, CFAP99, C5AR1, COX4I1, RSKR, HLA-DQA2, CHRNB2, INTS9, MYADML2, PSAPL1, S100P, RNFT1, GLIPR2, PIGC, FADS1, REELD1, RNF2, ANKRD2, SELPLG, ATP1A4,
CSDC2, OOSP3, PCDHB6, CCDC17, BAHCC1, SDSL, APLN, CHRNA10, OR56A4, PSIP1, BMP3, H4C14, FANCA, ATG4A, KHNYN, LRRC46, ST6GALNAC5, RNASE10, TM4SF1, OTOL1, MBOAT4, TNN, GFAP, RTL9, PNLDC1,
WAS, GDF6, FGR, OXER1, IL22RA1, MESD, BSX, SPINK1, TLR9, ABCB1, DNAJC5G, APOE, NUDT14, HLF, IMPG1, SPATA16, CR1L, LOC124903233, CSAG2, ASCL2, GPBAR1, CIB3, FCMR, AADACL3, BTK,
ABO, GH2, ERICH4, SYT15, APOL2, ZNF433, CRYBA1, MLC1, ZNF534, C11orf87, SPDYC, H1-8, SMCO3, CWH43, GJB1, TBX3, IGFL3, PTPRH, FOXE3, MCHR1, FHL5, RHCG, KLK7, CAPSL, APOA2,
PEAR1, GPR83, CP, OPRL1, GATA3, RPL5, ERMN, C1QTNF9B, MELTF, FIBIN, INO80E, ZPLD1, KIF24, SFTPB, RAB5A, VN1R2, MUC6, OR2H2, ADM, C20orf144, ZNF492, FOXQ1, NDUFAF1, PITX1, CD3D,
ZNF792, ITGB1BP2, NKX6-2, NAXE, TFAP2A, CELF5, FOXD1, FGFBP2, NOG, PITX2, MSX2, TMEM204, PRODH, ASB10, SLC7A10, CES4A, ASCL5

Silenced gene: RBMY1A1
